Gene list: CRCGN015_MCF10A.TP53.M_24H:H15
Species: Homo sapiens
Database: Harmonizome dataset Carcinogenome Chemical Perturbation Carcinogenicity Signatures
Description: methyl methacrylate 10.94 um perturbation at 24 h in MCF10A.TP53.M (Carcinogenome)
Set type: small molecule perturbation
Association: gene-small molecule perturbation associations by differential expression of gene following small molecule perturbation
Measurement: gene expression by L1000 assay

Increased expression (27):
- POLE2 (DNA polymerase epsilon 2, accessory subunit)
- SSBP2 (single stranded DNA binding protein 2)
- CDCA4 (cell division cycle associated 4)
- GATA3 (GATA binding protein 3)
- HLA-DRA (major histocompatibility complex, class II, DR alpha)
- RAB11FIP2 (RAB11 family interacting protein 2)
- WIF1 (Wnt inhibitory factor 1)
- TCTN1 (tectonic family member 1)
- TSPAN6 (tetraspanin 6)
- TBPL1 (TATA-box binding protein like 1)
- NOTCH1 (notch receptor 1)
- NFKBIE (NFKB inhibitor epsilon)
- PTPN6 (protein tyrosine phosphatase non-receptor type 6)
- CD74 (CD74 molecule)
- APOE (apolipoprotein E)
- DCUN1D4 (defective in cullin neddylation 1 domain containing 4)
- PECR (peroxisomal trans-2-enoyl-CoA reductase)
- MMP1 (matrix metallopeptidase 1)
- DENND2D (DENN domain containing 2D)
- REG1B (regenerating family member 1 beta)
- PACSIN3 (protein kinase C and casein kinase substrate in neurons 3)
- SLC5A6 (solute carrier family 5 member 6)
- EDIL3 (EGF like and discoidin domains 3)
- SATB1 (SATB homeobox 1)
- GUCY1B1 (guanylate cyclase 1 soluble subunit beta 1)
- HLA-DRB1 (major histocompatibility complex, class II, DR beta 1)
- SPDEF (SAM pointed domain containing ETS transcription factor)

Decreased expression (39):
- GTPBP8 (GTP binding protein 8)
- KRT14 (keratin 14)
- NUSAP1 (nucleolar and spindle associated protein 1)
- MRPL12 (mitochondrial ribosomal protein L12)
- LYPLA1 (lysophospholipase 1)
- EIF5 (eukaryotic translation initiation factor 5)
- ELAC2 (elaC ribonuclease Z 2)
- CAPN2 (calpain 2)
- ANKRD10 (ankyrin repeat domain 10)
- CAB39 (calcium binding protein 39)
- ACAA1 (acetyl-CoA acyltransferase 1)
- HSPA1A (heat shock protein family A (Hsp70) member 1A)
- GRN (granulin precursor)
- SH3D19 (SH3 domain containing 19)
- SORBS3 (sorbin and SH3 domain containing 3)
- PRH1 (proline rich protein HaeIII subfamily 1)
- AACS (acetoacetyl-CoA synthetase)
- PRB3 (proline rich protein BstNI subfamily 3)
- SCAP (SREBF chaperone)
- UPF3B (UPF3B regulator of nonsense mediated mRNA decay)
- C2CD2 (C2 calcium dependent domain containing 2)
- ERC1 (ELKS/RAB6-interacting/CAST family member 1)
- MSMO1 (methylsterol monooxygenase 1)
- BPHL (biphenyl hydrolase like)
- PICK1 (protein interacting with PRKCA 1)
- APOBEC3C (apolipoprotein B mRNA editing enzyme catalytic subunit 3C)
- CREB1 (cAMP responsive element binding protein 1)
- CHPF (chondroitin polymerizing factor)
- NAXD (NAD(P)HX dehydratase)
- PCSK7 (proprotein convertase subtilisin/kexin type 7)
- ABHD18 (abhydrolase domain containing 18)
- LPGAT1 (lysophosphatidylglycerol acyltransferase 1)
- SMIM29 (small integral membrane protein 29)
- SPRR2B (small proline rich protein 2B)
- GPS1 (G protein pathway suppressor 1)
- DDIT4 (DNA damage inducible transcript 4)
- ANXA8L1 (annexin A8 like 1)
- ATF7IP2 (activating transcription factor 7 interacting protein 2)
- ATG16L1 (autophagy related 16 like 1)
